# MGS847 Murine age2wk heart MeCP2 mutant v WT GSE52797

Organism: Mus musculus
Source: Enrichr library SysMyo Muscle Gene Sets
Set type: genes differentially expressed in disease samples or models against controls
Resource: http://sys-myo.rhcloud.com/

Up-regulated or higher (233):
1810055G02Rik, 2010204K13Rik, 2310030G06Rik, 4930579G24Rik, Abca4, Abca8a, Abcd1, Abhd3, Adcy7, Adora1, AI987944, Aldh1b1, Aldoc, Ampd2, Angptl4, Ankrd1, Ankrd34a, Apoe, Arhgap36, Arhgap6, Armcx2, Armcx4, Arxes1, Arxes2, Atp6v0e2,
Bace2, Bambi, Bambi-ps1, Bex1, Bgn, Bhlhe40, Borcs6, C1qtnf2, Casp12, Casq1, Ccdc107, Ccn4, Ccnb1, Cd24a, Cd74, Cdc42ep5, Cdk1, Cers4, Ces1d, Chchd6, Cited1, Ckmt1, Cks1b, Cln6, Clu,
Col6a1, Col6a2, Comtd1, Cp, Ctsl, Ctss, Cyp4b1, Ddc, Dhrs7, Dkk3, Dusp26, Ears2, Eda2r, Eepd1, Efemp2, Enkur, Ephx1, F11r, Fam20c, Fasn, Fbn1, Fgf11, Fgf18, Fkbp11, Flywch2,
Fstl1, Fuca2, Fzd2, Gadd45b, Galk1, Gamt, Gdf10, Gli1, Glis2, Gnb3, Gng13, Gpc4, Gpx3, Gstt1, Hspa1a, Hspa1b, Icam4, Icosl, Ier3, Ifit2, Ift27, Igf1, Igfbp5, Igfbp7, Il33,
Inhbb, Isyna1, Itgb8, Itm2a, Jun, Kazald1, Kcnk2, Kcnq1, Kdelr3, Klhdc8a, Lepr, Lrp11, Lrrc75a, Lum, Lypd8l, Lyrm4, Lyz2, Maoa, Maob, Matn2, Mcm4, Mcm5, Med10, Mmp2, Mpnd,
Mybpc2, Myh7, Myo5b, Nat8l, Ncapg2, Ndn, Nppa, Nr2c2ap, Nr2f6, Nuak2, Nudcd1, Nudt11, Olfml2a, P4hb, Pafah1b3, Pbxip1, Pcolce, Pde1b, Pdgfa, Pdgfc, Pdia3, Pdk3, Pdpn, Pgrmc2, Phlda3,
Phldb2, Pla2g4a, Plxdc1, Plxnb2, Pole, Postn, Ppp1r1a, Prim1, Prkag2, Prkar1b, Ptgds, Ptger4, Pttg1, Pmp22, Pycard, Rab34, Rab40b, Rasd1, Rasd2, Rbp1, Rcn1, Rcn3, Rdh11, Rnase1, Rnf208,
Rrm2, Rtn4, S100a6, S1pr2, Samd10, Scn4b, Serpina3n, Spp1, Sh2d4a, Sh3bp1, Shtn1, Slc12a4, Slc25a47, Slc27a4, Smim1, Smim5, Smoc2, Sox9, Sphkap, Spidr, Spink4, Spon1, Srpx2, Syn2, Sypl2,
Tacc3, Tceal7, Tceal9, Tgm2, Timp1, Tmbim1, Tmed3, Tmem107, Tmem109, Tmem116, Tmem132a, Tmem176a, Tmem176b, Tmem191, Tmem35a, Tmem45a, Tmem71, Tnni1, Tnnt1, Tpm2, Tspan4, Tspo, Tspyl5, Tst, Ttc39a,
Tubb5, Tubg1, Unc119, Upp1, Vgll2, Wls, Zdhhc13, Zfp677

Study: GSE52797
